# ionomycin

Organism: Homo sapiens
Source: Harmonizome dataset LINCS L1000 CMAP Chemical Perturbation Consensus Signatures
Set type: small molecule perturbation
Association: gene-small molecule associations by differential expression of gene following small molecule perturbation
Measurement: gene expression by L1000 assay

A very long-chain fatty acid that is docosa-10,16-dienoic acid which is substituted by methyl groups at positions 4, 6, 8, 12, 14, 18 and 20, by hydroxy groups at positions 11, 19 and 21, and by a (2',5-dimethyloctahydro-2,2'-bifuran-5-yl)ethanol group at position 21. An ionophore produced by Streptomyces conglobatus, it is used in research to raise the intracellular level of Ca(2+) and as a research tool to understand Ca(2+) transport across biological membranes. (Chemical Entities of Biological Interest Ontology, CHEBI_63954)

Increased expression (6):
KLHDC2, USP6NL, SNAP25, ARF6, DFFB, IER5

Decreased expression (3):
TSPYL4, STUB1, PRKAR2A
